Organism: Homo sapiens
Source: Enrichr library LINCS L1000 Chem Pert
Set type: genes differentially expressed after treatment with a drug or compound
Resource: https://clue.io/

Up-regulated or higher (9):
- B4GALT7 (beta-1,4-galactosyltransferase 7)
- CCND3 (cyclin D3)
- CD7 (CD7 molecule)
- COLGALT2 (collagen beta(1-O)galactosyltransferase 2)
- DUSP3 (dual specificity phosphatase 3)
- EIF5B (eukaryotic translation initiation factor 5B)
- FOXG1 (forkhead box G1)
- GREM2 (gremlin 2, DAN family BMP antagonist)
- PPIG (peptidylprolyl isomerase G)

Down-regulated or lower (5):
- INTS9 (integrator complex subunit 9)
- NCR1 (natural cytotoxicity triggering receptor 1)
- NR0B1 (nuclear receptor subfamily 0 group B member 1)
- NR0B2 (nuclear receptor subfamily 0 group B member 2)
- PRPF18 (pre-mRNA processing factor 18)

Set: CPC001 VCAP 24H-mdm2 inhibitor-10.0
